# ISG20

Organism: Homo sapiens
Source: Harmonizome dataset LINCS L1000 CMAP CRISPR Knockout Consensus Signatures
Set type: gene perturbation
Association: gene-gene associations by differential expression of gene A following perturbation of gene B
Measurement: gene expression by L1000 assay

interferon stimulated exonuclease gene 20kDa.  (NCBI Entrez Gene Database, 3669)

Increased expression (249):
EIF1AY, WASHC4, KDM5D, RPS4Y1, ADIRF, DCN, SPINK1, LSM5, CDCA4, TFPI, JCHAIN, COL15A1, CEP15, NPY1R, GULP1, TSPAN4, CLGN, GNG11, TBC1D9, CCL19, TMSB15A, FBLN1, PDGFRL, GAS1, CD320,
TPSAB1, COL14A1, GAPDH, OLFM4, TM4SF4, NEFH, RARRES2, CFD, CYP1B1, IGF1, CXCL14, SPON2, EEF1A2, RPA3, PRDX2, SCGB1D2, CAV1, ZNF217, HMGB3, SERPINF1, ADH1B, GSTM3, AKR1B1, PDGFRA, SNAP25,
RNASE1, ELK3, MAOA, SELENOP, LUM, PRDX4, HHEX, ENPP2, C7, FADS1, STXBP2, TMEM14B, GAS6, INSIG1, CFH, CXCL11, RGS5, CD40, DDX3Y, MDK, COXFA4, PRKAR2B, DPYSL2, DPT, NAV3,
OLFM1, AKR1C3, CXCL12, COL6A2, SEPTIN10, DCXR, MAD2L1, MELK, GJA1, XK, TOX3, MFAP4, TPRKB, FABP4, ARHGAP29, SLC30A1, CPM, PID1, ASPN, RAB38, TXNDC9, CCL21, FIS1, AZGP1, COX7B,
VRK1, RBM47, WDR7, LOXL1, CHGA, SLIT2, FASN, PFDN4, LDOC1, DEGS1, FXYD2, PDGFD, SRGN, NXN, CLIC2, ITGB3BP, FBXO5, PLA1A, RBM3, ADGRG2, ETS2, DMAC2L, BANK1, SNRPG, PLIN1,
ANPEP, APOD, PSMA2, CTSK, RAI2, UQCRQ, HPGD, ACAD8, NDN, COL3A1, GNA11, FGFR3, CCL13, CLU, CASP10, FAT4, TXLNA, MDFIC, POLE2, HMGB2, BASP1, SFRP4, ANXA4, CXCL9, AGTR1,
KRT8, FBLN2, MXRA8, PTP4A3, CKS1B, CLEC11A, HOXC6, CILP, RAPSN, CKS2, PTGER3, CCNG2, PPA2, MSANTD2, RTN3, RAB2A, GUSB, ARHGEF12, NR2F2, SSR4, PLN, DHCR24, IL1R1, USP9Y, RRAGA,
DEFB1, ADIPOQ, NCOA2, ZNF423, NCAPD3, TMT1A, TMEM106B, RBX1, GPX3, VWF, CBX3, HCRT, CDC20, CRIM1, PAK1IP1, G0S2, COL4A3, TUBB2A, RLIG1, DPM3, SFRP1, KANK2, ISYNA1, ELOVL5, PTPN13,
SLC3A1, PIN1, FRZB, DUSP5, GPSM2, SUB1, MCM7, NUDT1, HOXB2, SLURP1, ATP5ME, DPYSL3, BICC1, SSPN, CCNF, FANCG, TEX30, SEMA3F, ESPL1, REC8, CAV2, FSTL1, MOK, LGR4, BAD,
LPAR1, GTSE1, CEBPA, GOLM1, TNFSF13B, MT1E, GPX1, TMEM126B, SDC1, ECT2, NUSAP1, POLR2L, CENPM, ARNT2, GLOD4, KCTD12, CLEC3B, CAPZA2, JPT1, THAP12, CISH, ZBTB20, REG1A, ECHDC3

Decreased expression (250):
PTGS2, TNFAIP3, KLF9, GNAS, HEY1, FOXG1, SMC1A, GPRC5A, AUTS2, SIRT3, IGFBP2, FABP7, RCAN1, XIC, PRKCA, IKBKE, RELB, NRN1, PTHLH, PLCB1, INHBA, PLAUR, CARMIL1, CADM1, ADM,
WIF1, MAOB, SLC2A1, BCAT1, GAP43, S100A8, ALOX5AP, TPM4, MVP, SOBP, SORL1, TARBP1, SLC2A5, CEMIP, ENO2, ABLIM1, RETREG1, CD200, SEPTIN9, ATF3, NDRG4, CHI3L2, COPS7A, BMP7, PITPNC1,
GALNT2, SYT17, LAMC2, IL2RG, ITPKB, COL11A1, JUNB, HACD1, GPM6A, GNA13, NEBL, NDRG1, TREM1, FOSB, SPRY2, ZIC1, HSPA5, BBOX1, RAD23B, PPP1R15A, TSC22D1, PRAME, KLF4, AKAP8, POSTN,
KLHL24, PROM1, SLPI, FNDC3B, BAALC, TGFBI, TOMM20, CD55, POLG2, PFKP, LTF, PARN, PAM, SH3BGR, COL9A3, PLEKHB1, TPD52L1, SLC5A6, ADORA2B, IL1RN, STK38L, CALB1, GPR88, S100B, COG7,
ZYX, CXCL8, CX3CR1, C1RL, MCL1, SAT1, S100A10, ETHE1, SNX11, NEDD9, ALDH5A1, CD59, TLK2, SPRR3, GPM6B, RFTN1, WIPI1, GFAP, CCDC88A, SLC1A3, MICAL2, NRCAM, TOX, PRSS8, BCL2A1,
AQP4, DLX2, ERAP2, ZFP36, MSX1, DNAJC10, DKK1, ZFAND5, WAC, CX3CL1, FOLR1, PGAM1, PRF1, COL9A2, HOXC10, RHOB, PADI2, ATP9A, ADGRE5, LPP, ASAP2, CDKN1A, TNC, RAB29, FYB1,
PHACTR1, ABCG1, HLA-A, RAB14, LAMP3, ADGRE1, CAPN3, KRT6A, KLF6, KRT7, MMP10, CHST11, RBM34, CHI3L1, MYO5A, LAMB3, SIPA1L1, ZNF365, EEIG1, AMDHD2, KCNN4, PAK1, TRAF3IP2, CERS6, PI3,
CTSB, TNIK, DNAJB2, ATP6V0E2, SLC26A2, MPPED2, CUX1, PKD1P1, PRSS21, SPOCK2, SP100, CDH2, NCF2, MYOF, CHST2, KCTD13, TPI1, MEF2A, IGSF3, AKAP12, PMEPA1, CNR1, SFTPB, SULT1A1, CST7,
IL1RAP, COTL1, MYL1, SLC7A11, CAPNS1, NTRK2, FKBP10, ODAM, SOX10, FAR2, LEF1, BMPR2, ADGRG1, ATXN1, CLTB, BMP2, TCTA, CSRP3, LRP4, ZMAT3, NR2E1, SERPINA3, ERBB4, FOSL1, SLC12A8,
C5AR1, PLEKHA1, DUSP4, PER1, SLC2A3, SLN, LIPG, DNAJC7, HPD, PTBP3, ADAMTS1, RUBCNL, ETNPPL, OXTR, TCF7, YWHAZ, PRUNE2, TNNC1, DYNC1I1, PODXL, CALR, ARPP21, GABRA2, MAL, ROGDI

Link: https://ncbi.nlm.nih.gov/gene/3669
